# BRD-K43389698_BMS-387032_BT20_3_h_3.33_um

Organism: Homo sapiens
Source: Harmonizome dataset LINCS L1000 CMAP Signatures of Differentially Expressed Genes for Small Molecules
Set type: small molecule perturbation
Association: gene-small molecule associations by differential expression of gene following small molecule perturbation
Measurement: gene expression by L1000 assay

Increased expression (40):
- 1060P11.3
- ABCC5 (ATP binding cassette subfamily C member 5)
- COL4A1 (collagen type IV alpha 1 chain)
- COL4A2 (collagen type IV alpha 2 chain)
- DPYSL2 (dihydropyrimidinase like 2)
- EFEMP1 (EGF-like fibulin extracellular matrix protein 1)
- EIF5A (eukaryotic translation initiation factor 5A)
- FGFR3 (fibroblast growth factor receptor 3)
- GAS6 (growth arrest specific 6)
- GOLM1 (golgi membrane protein 1)
- H1-2 (H1.2 linker histone, cluster member)
- HERC5 (HECT and RLD domain containing E3 ubiquitin protein ligase 5)
- IDH2 (isocitrate dehydrogenase (NADP(+)) 2)
- IGFBP5 (insulin like growth factor binding protein 5)
- ISG15 (ISG15 ubiquitin like modifier)
- KCNMA1 (potassium calcium-activated channel subfamily M alpha 1)
- LEPR (leptin receptor)
- LYN (LYN proto-oncogene, Src family tyrosine kinase)
- NUDT9 (nudix hydrolase 9)
- P4HA1 (prolyl 4-hydroxylase subunit alpha 1)
- PAPSS1 (3'-phosphoadenosine 5'-phosphosulfate synthase 1)
- PEG3 (paternally expressed 3)
- PIGB (phosphatidylinositol glycan anchor biosynthesis class B)
- PLAAT3 (phospholipase A and acyltransferase 3)
- PPP2R3C (protein phosphatase 2 regulatory subunit B''gamma)
- PRUNE2 (prune homolog 2 with BCH domain)
- PXDN (peroxidasin)
- RUBCNL (rubicon like autophagy enhancer)
- SCD (stearoyl-CoA desaturase)
- SDC2 (syndecan 2)
- SELENOW (selenoprotein W)
- SFRP1 (secreted frizzled related protein 1)
- SLC27A3 (solute carrier family 27 member 3)
- SORBS1 (sorbin and SH3 domain containing 1)
- SRD5A1 (steroid 5 alpha-reductase 1)
- TMEM47 (transmembrane protein 47)
- TNS1 (tensin 1)
- TUBA1A (tubulin alpha 1a)
- UGP2 (UDP-glucose pyrophosphorylase 2)
- VWA5A (von Willebrand factor A domain containing 5A)

Decreased expression (42):
CCNE1, CDC25A, CLU, CHD7, ADO, BAMBI, DUSP5, RIPK4, SERTAD2, IER3, BEX4, BTG2, GCH1, EGR3, CXCL14, GADD45B, BCL10, MYC, CD55, TCIM, IER2, SPRY2, SPRED2, IER5, AHR,
ZFP36, APOLD1, ARID4B, JUNB, HES1, NRIP1, TBP, EGR2, GEM, NAMPT, FOSL1, WEE1, PLK2, FZD7, PER2, ZFP36L2, ID1
